Gene list: BRD-K69932463_AZD-8055_HS578T_24_h_0.04_um
Species: Homo sapiens
Database: Harmonizome dataset LINCS L1000 CMAP Signatures of Differentially Expressed Genes for Small Molecules
Set type: small molecule perturbation
Association: gene-small molecule associations by differential expression of gene following small molecule perturbation
Measurement: gene expression by L1000 assay

Increased expression (69):
1060P11.3, ADIRF, AIM2, ALAS2, AMIGO2, ANKRD36B, ANXA4, CCL5, CCN2, CCND1, CDK19, CEACAM6, CTAG2, DKK1, DLK1, DSP, EGR1, ENC1, FEZ1, FOSB, GABRP, GATA3, GNLY, H2AC25, HDAC6,
HPGD, IDO1, IGFBP1, IRS1, KIZ, KRT23, LAMA3, LAMC2, LEPR, LIMS1, MT1X, MYO6, NKG7, NMRK1, NPIPB3, NT5E, OPTN, OSBPL10, P4HTM, PAWR, PERP, PLCB1, PLCG2, POLR1D, PSMF1,
PTCH1, RAPGEF2, S100A12, SEC14L1, SEMA3C, SERPINF1, SF1, SF3A2, SOX4, STXBP2, TLE1, TMEM158, TNS3, TPST2, TSPAN5, TXNIP, WDR13, ZNF277, ZNF91

Decreased expression (73):
AARS1, ACAT2, ACOT7, AK4, ASNS, BNIP3, CBR3, CCND3, CDC25A, CDC45, CDC6, CDK2, CFH, CSRP2, CTPS1, CTSZ, CXCL8, CYP1B1, DDIT4, DHCR24, DTL, EIF4EBP1, EIF5, ENO1, EPB41L3,
FABP5, FEN1, FOLR1, GARS1, GATM, GINS2, HK2, HMGCS1, HOXC6, IARS1, ICMT, IFI44L, LRP2, LSM4, MAP7, MARS1, MCM2, MCM3, MCM5, MTHFD2, MYCBP, NEFL, NME1, PCNA, PDGFRL,
PGAM1, PGD, PGK1, PHGDH, PHLDA2, PITX1, PLAC8, PLOD2, PNP, PSAT1, QDPR, RANBP1, RARRES1, RFC2, RRM2, SNAP25, SNRNP25, SPP1, SPR, TARS1, TFRC, YARS1, YWHAB
